# CRCGN016_MCF10A.WT.HP_24H:F06

Organism: Homo sapiens
Source: Harmonizome dataset Carcinogenome Chemical Perturbation Carcinogenicity Signatures
Set type: small molecule perturbation
Association: gene-small molecule perturbation associations by differential expression of gene following small molecule perturbation
Measurement: gene expression by L1000 assay

triclosan 11.22 um perturbation at 24 h in MCF10A.WT.HP (Carcinogenome)

Increased expression (10):
- AMDHD2 (amidohydrolase domain containing 2)
- SSBP2 (single stranded DNA binding protein 2)
- DHRS2 (dehydrogenase/reductase 2)
- OLFML2B (olfactomedin like 2B)
- CEBPD (CCAAT enhancer binding protein delta)
- KIF5C (kinesin family member 5C)
- PNKP (polynucleotide kinase 3'-phosphatase)
- RPP38 (ribonuclease P/MRP subunit p38)
- ABHD6 (abhydrolase domain containing 6, acylglycerol lipase)
- CDC45 (cell division cycle 45)

Decreased expression (17):
- MSMO1 (methylsterol monooxygenase 1)
- ITGAE (integrin subunit alpha E)
- TES (testin LIM domain protein)
- CIAPIN1 (cytokine induced apoptosis inhibitor 1)
- CAB39 (calcium binding protein 39)
- BASP1 (brain abundant membrane attached signal protein 1)
- P2RX5 (purinergic receptor P2X 5)
- SGK1 (serum/glucocorticoid regulated kinase 1)
- HMGCR (3-hydroxy-3-methylglutaryl-CoA reductase)
- GDF15 (growth differentiation factor 15)
- ADH5 (alcohol dehydrogenase 5 (class III), chi polypeptide)
- KRT14 (keratin 14)
- TARBP1 (tRNA guanosine 2 -O-methyltransferase TARBP1)
- HMGCS1 (3-hydroxy-3-methylglutaryl-CoA synthase 1)
- SLC7A5 (solute carrier family 7 member 5)
- TMEM242 (transmembrane protein 242)
- INSIG1 (insulin induced gene 1)
